Organism: Homo sapiens
Source: Harmonizome dataset LINCS L1000 CMAP Signatures of Differentially Expressed Genes for Small Molecules
Set type: small molecule perturbation
Association: gene-small molecule associations by differential expression of gene following small molecule perturbation
Measurement: gene expression by L1000 assay

Increased expression (63):
- 1060P11.3
- ADD3 (adducin 3)
- ADIRF (adipogenesis regulatory factor)
- ALCAM (activated leukocyte cell adhesion molecule)
- ALDH2 (aldehyde dehydrogenase 2 family member)
- ARL6IP5 (ARF like GTPase 6 interacting protein 5)
- ATF3 (activating transcription factor 3)
- CA12 (carbonic anhydrase 12)
- CD36 (CD36 molecule (CD36 blood group))
- CDO1 (cysteine dioxygenase type 1)
- CFB (complement factor B)
- CFD (complement factor D)
- CFH (complement factor H)
- CHEK2 (checkpoint kinase 2)
- COMP (cartilage oligomeric matrix protein)
- CYP1B1 (cytochrome P450 family 1 subfamily B member 1)
- EGR1 (early growth response 1)
- FABP1 (fatty acid binding protein 1)
- FABP4 (fatty acid binding protein 4)
- FOS (Fos proto-oncogene, AP-1 transcription factor subunit)
- G0S2 (G0/G1 switch 2)
- GAS6 (growth arrest specific 6)
- GDE1 (glycerophosphodiester phosphodiesterase 1)
- GJA1 (gap junction protein alpha 1)
- GPX3 (glutathione peroxidase 3)
- H2BC5 (H2B clustered histone 5)
- HBB (hemoglobin subunit beta)
- HSD17B4 (hydroxysteroid 17-beta dehydrogenase 4)
- ID2 (inhibitor of DNA binding 2)
- IER3 (immediate early response 3)
- ITM2A (integral membrane protein 2A)
- KRT8 (keratin 8)
- LANCL1 (LanC like glutathione S-transferase 1)
- LEPR (leptin receptor)
- LPL (lipoprotein lipase)
- LTA4H (leukotriene A4 hydrolase)
- MDFIC (MyoD family inhibitor domain containing)
- METRN (meteorin, glial cell differentiation regulator)
- MMP9 (matrix metallopeptidase 9)
- NEAT1 (nuclear paraspeckle assembly transcript 1)
- NID2 (nidogen 2)
- OLFM1 (olfactomedin 1)
- OLFM4 (olfactomedin 4)
- PAPSS2 (3'-phosphoadenosine 5'-phosphosulfate synthase 2)
- PCK1 (phosphoenolpyruvate carboxykinase 1)
- PEX11A (peroxisomal biogenesis factor 11 alpha)
- PKIA (cAMP-dependent protein kinase inhibitor alpha)
- PLA2G2A (phospholipase A2 group IIA)
- PLBD1 (phospholipase B domain containing 1)
- PLCB4 (phospholipase C beta 4)
- RELN (reelin)
- RHOQ (ras homolog family member Q)
- ROBO1 (roundabout guidance receptor 1)
- SDC2 (syndecan 2)
- SELENBP1 (selenium binding protein 1)
- SERPINE2 (serpin family E member 2)
- SLC39A6 (solute carrier family 39 member 6)
- STOM (stomatin)
- TMT1A (thiol methyltransferase 1A)
- UCHL1 (ubiquitin C-terminal hydrolase L1)
- VWA5A (von Willebrand factor A domain containing 5A)
- WARS1 (tryptophanyl-tRNA synthetase 1)
- ZNF423 (zinc finger protein 423)

Decreased expression (72):
CDCA4, NXN, SLC38A2, DKK1, H2AX, FEZ1, TM4SF1, PLAGL2, MAPK6, NPTX1, SPRED2, MCL1, INAVA, CCNE1, CCNF, CCNE2, SUV39H1, PHLDA1, DUSP7, WEE1, RPP38, RAP2B, ARID4B, SERPINE1, DNAJB1,
RREB1, ABL1, IER5, FOSL1, KEAP1, TNFRSF1A, TIPARP, NFKBIA, SYNJ2, PDGFA, LDLR, PTX3, DUSP6, JMJD6, IRS2, RRS1, ARHGEF3, ZFP36L2, FEM1B, JADE2, MAFF, TSC22D2, CDC42EP3, RGS2, TFAP2A,
DUSP4, VEGFA, TNC, TASOR2, PDP1, CDK17, PTPRO, CHD7, CHIC2, DDIT4, SPRY2, SMAD3, DUSP5, DYRK2, MYC, LRIG1, NET1, PLK2, TICAM1, CDC25A, FHL2, XBP1

Set: BRD-K92571446_WZ-3105_MCF10A_3_h_3.33_um
